Gene set: TYRO3 knockdown 96h A375
Species: Homo sapiens
Database: Enrichr library L1000 Kinase and GPCR Perturbations
Set type: genes differentially expressed after knockdown, knockout, mutation or overexpression of the named gene
Resource: https://clue.io/

Up-regulated or higher (300):
HES2, PAIP2B, SYCP2, PRKN, ZXDB, SEC31B, OR3A1, DNAH2, ARFGEF2, PGR, ZNF132, NSUN7, ATXN3L, VEZT, PPBPP2, TTLL5, FAM106A, ITGA8, CTNNA1, DAPP1, ZSWIM1, VIPR2, EPN1, HOXA4, IFNA6,
DCAF4, KCNJ5, ATXN2, AGRP, PRKAR1A, ZER1, CCZ1, RPS24, ZW10, ZNF214, ALPK1, FLRT1, CALD1, FOXO4, FGF21, MGC2889, PHF3, KCNMB3, SQSTM1, CRKL, OSBPL2, MTHFSD, KIR3DS1, LOC51145, DMWD,
ZNF324, PRO2964, GRIN1, RPL23AP7, LRRC14, APP, RBM12B, BTRC, RBPJL, IFNW1, NGRN, TNR, RRH, TCL1B, FBXL14, ADAM30, APC2, KHDC4, ANKRD11, IVD, RIOK2, GPR31, ARAP1, RSRC2, MBD2,
ATXN2L, WSCD2, DIAPH3, TAF7, USP29, UBE3A, LDB1, CEND1, RARS2, CYP2A6, GAST, KRTAP2-4, DICER1, RUNX1T1, URB2, ASMT, MAPK4, DCAKD, DNAH3, AKIRIN2-AS1, ANXA2P1, XRCC2, GP5, AGGF1, C22orf31,
DARS1, SEC14L4, NCOA2, RBM22, ZNF667, PCDHA5, ADCYAP1R1, NGLY1, DENR, KRT12, RECK, PIK3R3, SIRT5, LRCH1, ENTREP2, GRTP1, MEF2D, NPHP1, MFSD11, ADGRB3, GCM2, RPE65, HEXA-AS1, C22orf46P, IFIH1,
SP4, KLHL27, PDE7B, KCNQ4, ZNF787, CFDP1, EPCAM, PCDHGB6, DIAPH2-AS1, LOC80054, TSR1, SERHL2, DOCK3, CACNG2, CTSB, RPLP2, KLF3-AS1, GARNL3, PPP4R4, IBA57, GNL3LP1, PIWIL2, IFNA2, CRADD, KLF17P1,
FUT9, PPP2R5E, TACR1, PPP1R15A, PKD2L2, CELF1, PNLIP, H2AC13, ULK4, POM121L2, SYT12, RPS3A, IRX4, COA7, SPG21, TEX41, LRRTM4, FCGR1A, GPR37L1, GRIP1, GPN2, SOX12, MAP3K20, PMS2P3, RPL39L,
ZIC4, POLR1B, ART1, LOC100272228, SCARF1, ANGPTL8, HERC2, MCF2L2, ABCG5, IFNA16, GPER1, SH2B1, RCE1, UNC45A, RIMS1, ARHGAP24, ANGEL1, ZNF33B, PDHX, GPR85, GABRB2, KSR1, ADPRH, ZKSCAN7, MEAK7,
SLC35E1, TASL, OPRM1, IFNA5, EPHA7, MTNR1A, ZNF446, GRIN2A, BNIP1, FOXL1, FAABTP, GSTCD, HTR1A, PDE1B, ZFR, PRPS1L1, PRDM4, TAS2R3, LOC647070, IFNA21, PRR14, DYRK2, HECA, RPL23AP53, SNX1,
TRIM5, CDH9, CLDN11, PRMT2IP, CCNT1, MTRF1L, POU4F3, SSBP1, MYT1L, SCAF4, FNBP4, PCDH11Y, GNRH1, POLR3E, SCIN, ADAMTS9, INTS9, OR2B2, OR7C1, SNRNP70, CCDC177, ZNF391, SLC9A5, LRRC37BP1, MNAT1,
GGTLC2, MMP26, NKAPD1, NUFIP1, ARHGEF4, CCNA1, HIF3A, TTYH1, BTBD18, ABI2, SFRP5, TRIM45, CPN2, SNX29, ZNF292, LDLR, LINC00574, RPL21, FUBP3, WDR41, MYOG, FKRP, GAD2, HCG9, WBP4,
CTRL, MAGEC3, NUBPL, DOT1L, PHKA2, ING3, TECPR2, FOXN2, UBQLN4, FAM13B, OR2J3, RGS14, H2AC14, VPS53, PPFIA2, KDM6B, ASAP1-IT1, ANKRA2, QPCTL, SLC4A5, KIF26B, GFM1, KIR2DL4, FAM215A, SLC66A3

Down-regulated or lower (300):
ABCC6 ABCC8 ABHD8 ACAD10 ACSL6 ACTL6B ACTN2 ACTR1B ADA2 ADAM10 ALDH5A1 ALOX12 ALPP ANK1 ANKLE2 ANKRD49 APBA2 APPBP2 AQP7 ARHGEF10L ARL8B ARPC5L ARRB1 ARSB ASF1B
ASTE1 ATP13A2 AVL9 BEAN1 BMP15 BPY2 BTN1A1 C11orf58 C16orf95 C9orf78 CARM1 CASP6 CASZ1 CAV3 CBX2 CCL13 CD160 CD1A CD226 CENPC CHRNB3 CLDN4 CLEC1A CLEC2D CLSTN1
CNBP COPS5 CORO2A CORT COTL1 COX10 COX5A CPS1-IT1 CRAT CRYZ CSF2RA CSK CSN3 CTIF CTPS2 CUL1 CYB561 CYCS CYP21A2 CYP4A11 DAB2 DALRD3 DBP DHTKD1 DLX4
DNAJA1 DNAJC22 DNM1 DOK1 DPY19L1P1 DR1 DRP2 DSTNP2 EPB41 EPB41L1 EXTL3 FAM168A FAM168B FBP2 FCGR2A FGF16 FKBP15 FKTN FLOT2 FLT3LG FOXH1 FOXJ3 FOXRED2 FRMD8 FZR1
GABARAPL2 GET3 GFI1B GFPT1 GLE1 GLG1 GLUD1 GNAO1 GNB5 GNG12 GNPAT GPR68 GRK2 GRK4 GSTM4 GTF2A2 GTF3C5 GUCA1B HADHA HCP5 HDGF HEG1 HGH1 HK1 HLA-DQB1
HNF1A HROB HTR1D HTR4 IHH IL21R INA INSL6 IP6K1 IRGC ITGAE ITSN1 JMJD6 KDELR3 KLF3 KRT83 KRT85 KRTAP5-9 LDHAL6B LDHC LILRB5 LIM2 LIMK1 LIPG LLGL1
LPIN2 LRP10 LSM3 LSM7 MADD MAP3K13 MAP3K9 MAPK1IP1L MAPK8IP1 MAPRE3 MARCKSL1 MCF2L MCM6 MLYCD MMP11 MOSPD3 MPI MRPS10 MVB12B MYO19 NBL1 NEMP1 NR3C1 NRF1 NUDT6
NUP210 OAS1 OGG1 OLR1 OR1A1 OR1G1 OR3A2 OSGIN2 OTULINL P2RY6 PAK4 PCDHGA11 PCIF1 PELP1 PHEX PITX2 PLA2G3 PLA2G5 PLEKHO1 PLOD3 PMF1 POLE POLR2K PPP1R3D PPP2R5A
PRKCG PROSER1 PRRC1 PRSS22 PSMD1 PSMD14 PSPN PTDSS1 PYCR3 RAB2A RAB3A RAD54L2 RAD9A RALB RANBP10 RBM15 RFC4 RITA1 RNF123 RNF126 RNFT2 RNPEPL1 RPS6KA4 RTN4 S100A5
SCAMP4 SCMH1 SCT SEMA4G SFMBT1 SFXN3 SH3GL1 SKP2 SLC19A3 SLC22A6 SLC25A44 SLC35D2 SLC36A1 SLC37A1 SLC5A5 SLC6A20 SLC9D1 SMC2 SMG5 SMYD2 SNRNP27 SOX14 SPTB SPTBN2 SRD5A1
SRR STAC STAG1 STK24 STK25 STRN STUB1 STX2 SUMO3 SYNJ2 SYP SZRD1 TACR3 TADA3 TBX6 TCHH TEX13A TFDP1 TGM3 THOP1 TIMM10B TJP3 TMEM144 TOM1 TOP3A
TOP6BL TP53TG5 TPSD1 TRDMT1 TRIM14 TSPAN4 TUBB7P TWF2 TXNDC15 TXNDC9 TYRO3 UBXN4 UCHL5 UCP3 USP19 UTRN VPS13D WNT11 ZBTB14 ZC3HAV1 ZDHHC18 ZNF197 ZNF41 ZNF671 ZZZ3
